# PAK2

Organism: Homo sapiens
Source: Harmonizome dataset CM4AI KOLF21J CRISPRi Gene Perturbation Atlas
Set type: gene perturbation
Association: gene-gene perturbation associations by differential expression of gene A following perturbation of gene B
Measurement: gene expression by RNA-seq

p21 protein (Cdc42/Rac)-activated kinase 2. The p21 activated kinases (PAK) are critical effectors that link Rho GTPases to cytoskeleton reorganization and nuclear signaling. The PAK proteins are a family of serine/threonine kinases that serve as targets for the small GTP binding proteins, CDC42 and RAC1, and have been implicated in a wide range of biological activities. The protein encoded by this gene is activated by proteolytic cleavage during caspase-mediated apoptosis, and may play a role in regulating the apoptotic events in the dying cell. [provided by RefSeq, Jul 2008] (NCBI Entrez Gene Database, 5062)

Increased expression (257):
ILDR2, GJA9, VAX2, OXT, CDH10, LTF, LMOD2, TH, TNFRSF9, TNFSF15, SOST, CSTL1, ACSM5, C1orf162, GPR75, BPIFB1, F11, PLPP4, GLOD5, ETV7, SCGN, S100A14, ITGBL1, CAMK2B, AKR7L,
OR52H1, AZGP1, RXFP2, TBX15, OSGIN1, PRICKLE4, SOX18, OR8A1, MUC6, RXRG, MC4R, SPINK14, SULT1A4, CEP295NL, GALR3, CPLX4, ASGR2, ZNF878, MPP4, LVRN, STAP1, LEP, FGF6, DHRS9, MRC1,
CAPS, NCF1, GRIA2, TCAF2, SFTPB, KCNE1, DLL4, LRRIQ4, RFX6, TBATA, B3GNT9, IL2RA, SP7, H3C3, TMIGD1, PDC, CYP2C9, OR1C1, ZNF608, GRAP, MYL10, LY6H, GPR83, STARD6, OR2T8,
RD3, CCDC190, SPATA46, CCDC187, DERPC, H1-6, SLC7A13, ERVW-1, UNC93A, SPEM1, FFAR1, C6, C9, PGLYRP2, PCDHA8, OR2A1, FPR1, SIX3, COL20A1, CD274, ZACN, LAX1, TIFAB, MAP3K7CL, CPNE8-AS1,
MAGEB1, EXOC3L4, GJD2, LSP1, C1QL4, NHLRC4, CYP3A4, ANXA13, AGT, GAPDHS, NXPE1, CHRNG, FBXO40, EBLN1, CST7, MR1, CLEC1A, RSAD2, LDLRAD1, TP53AIP1, CITED1, OR8J1, KCNA1, STAB1, SLC6A20,
KCNA2, KRT16, ARHGAP40, MAGEB17, PRSS57, C11orf96, PTGIR, HLA-DQA2, CHI3L2, TAT, WNT7A, PCDHGA4, ANTXR1, SULT1E1, CYS1, DLX6, PRSS33, GLT1D1, TAGAP, ART4, ERICH6B, KLF4, KLF2, UGT2B15, TBC1D26,
SP140L, TRAF3IP3, CHRM4, LRRC74B, PATE1, IRX3, GOLGA6B, NRGN, TUBAL3, CIB3, PTPN7, IFNE, ANXA8, OR14A2, NKPD1, FOXS1, DDX4, PLGLB2, C1orf185, NUTM2A, ETV3L, TTC24, TSSK1B, PSORS1C1, TWIST1,
FAM25C, PCDHB12, GPAT3, HEPHL1, GNMT, PGLS, PTCH1, SPNS2, DCUN1D1, RABGGTA, EMC3, DDHD2, BRSK1, DDX42, PRSS12, DDR1, AFF4, FAAH, SCRG1, EMP1, FOXM1, CFD, MPL, ANKRD42-DT, DDX31,
LPO, SNW1, TMEM60, ST6GAL2, RAB3GAP2, H2BC15, PGM3, UBE2L5, B3GNT4, NHSL1, BTBD8, KPNA5, AAAS, IPO7, NEMP2, FUNDC2, RNH1, NT5M, ACTMAP, MRC2, COQ10B, FBXO31, NOTCH2, GCFC2, DSTN,
AHCTF1, TNFAIP6, MRPL38, FBXL3, PIGM, LRRC66, C1orf87, SERPINE3, C17orf107, SIGLEC10, FGF16, CTF1, RAPSN, RAD21L1, C5orf15, WDR62, IAPP, SLC30A7, TSACC, KIF3A, MED8, CFAP20DC, DPP10, TFRC, SLC27A6,
MRPS33, APC2, NR2C2AP, TIMM21, HERC1, MLF1, SLC4A10

Decreased expression (118):
- PAK2 (p21 (RAC1) activated kinase 2)
- MYORG (myogenesis regulating glycosidase)
- KCNG2 (potassium voltage-gated channel modifier subfamily G member 2)
- FKBP6 (FKBP prolyl isomerase family member 6 (inactive))
- ZNF774 (zinc finger protein 774)
- PEBP1 (phosphatidylethanolamine binding protein 1)
- ANO1 (anoctamin 1)
- KCNJ10 (potassium inwardly rectifying channel subfamily J member 10)
- GPHRB (golgi pH regulator B)
- KCNK10 (potassium two pore domain channel subfamily K member 10)
- SOX6 (SRY-box transcription factor 6)
- ODC1 (ornithine decarboxylase 1)
- USH1C (USH1 protein network component harmonin)
- HECTD4 (HECT domain E3 ubiquitin protein ligase 4)
- ENPP3 (ectonucleotide pyrophosphatase/phosphodiesterase 3)
- PIK3C2G (phosphatidylinositol-4-phosphate 3-kinase catalytic subunit type 2 gamma)
- TMEM45B (transmembrane protein 45B)
- NTSR1 (neurotensin receptor 1)
- SLC5A8 (solute carrier family 5 member 8)
- GYS2 (glycogen synthase 2)
- ACOT12 (acyl-CoA thioesterase 12)
- FAM216B (family with sequence similarity 216 member B)
- DPPA3 (developmental pluripotency associated 3)
- C16orf54 (chromosome 16 open reading frame 54)
- WNK4 (WNK lysine deficient protein kinase 4)
- PCDH8 (protocadherin 8)
- PLIN4 (perilipin 4)
- CYP2E1 (cytochrome P450 family 2 subfamily E member 1)
- SHISA3 (shisa family member 3)
- PRDM16 (PR/SET domain 16)
- SLC60A1 (solute carrier family 60 member 1)
- GPR87 (G protein-coupled receptor 87)
- APBB3 (amyloid beta precursor protein binding family B member 3)
- ELFN2 (extracellular leucine rich repeat and fibronectin type III domain containing 2)
- GNGT2 (G protein subunit gamma transducin 2)
- NFIX (nuclear factor I X)
- IRAG2 (inositol 1,4,5-triphosphate receptor associated 2)
- JAML (junction adhesion molecule like)
- H3C14 (H3 clustered histone 14)
- PCDHAC1 (protocadherin alpha subfamily C, 1)
- LOC114841035 (uncharacterized LOC114841035)
- ACSS1 (acyl-CoA synthetase short chain family member 1)
- SNX31 (sorting nexin 31)
- HUS1B (HUS1 checkpoint clamp component B)
- LRRN4CL (LRRN4 C-terminal like)
- TMEM150B (transmembrane protein 150B)
- PROZ (protein Z, vitamin K dependent plasma glycoprotein)
- PDCL2 (phosducin like 2)
- ALX1 (ALX homeobox 1)
- DPRX (divergent-paired related homeobox)
- VTCN1 (V-set domain containing T cell activation inhibitor 1)
- PIEZO1 (piezo type mechanosensitive ion channel component 1 (Er blood group))
- NAP1L2 (nucleosome assembly protein 1 like 2)
- FLT3LG (fms related receptor tyrosine kinase 3 ligand)
- LYG1 (lysozyme g1)
- ARK2C (arkadia (RNF111) C-terminal like ring finger ubiquitin ligase 2C)
- SDCCAG8 (SHH signaling and ciliogenesis regulator SDCCAG8)
- MELK (maternal embryonic leucine zipper kinase)
- TMEM209 (transmembrane protein 209)
- CLN3 (CLN3 lysosomal/endosomal transmembrane protein, battenin)
- B4GALT4 (beta-1,4-galactosyltransferase 4)
- CLINT1 (clathrin interactor 1)
- PLEKHG1 (pleckstrin homology and RhoGEF domain containing G1)
- LMNTD2 (lamin tail domain containing 2)
- SLC22A31 (solute carrier family 22 member 31)
- ACLY (ATP citrate lyase)
- CRNKL1 (crooked neck pre-mRNA splicing factor 1)
- MSANTD7 (Myb/SANT DNA binding domain containing 7)
- ASNSD1 (asparagine synthetase domain containing 1)
- SLC39A7 (solute carrier family 39 member 7)
- ECEL1 (endothelin converting enzyme like 1)
- XKR7 (XK related 7)
- ZNF70 (zinc finger protein 70)
- IGSF8 (immunoglobulin superfamily member 8)
- SNX21 (sorting nexin family member 21)
- PGM2L1 (phosphoglucomutase 2 like 1)
- LSM2 (LSM2 homolog, U6 small nuclear RNA and mRNA degradation associated)
- GAPVD1 (GTPase activating protein and VPS9 domains 1)
- DENND3 (DENN domain containing 3)
- CREM (cAMP responsive element modulator)
- TM2D2 (TM2 domain containing 2)
- XKR4 (XK related 4)
- LRP1B (LDL receptor related protein 1B)
- TRIM9 (tripartite motif containing 9)
- CYB5A (cytochrome b5 type A)
- CFAP300 (cilia and flagella associated protein 300)
- KRT10 (keratin 10)
- TRIM72 (tripartite motif containing 72)
- PLPP2 (phospholipid phosphatase 2)
- PEX12 (peroxisomal biogenesis factor 12)
- ATG9B (autophagy related 9B)
- PCSK1 (proprotein convertase subtilisin/kexin type 1)
- COL12A1 (collagen type XII alpha 1 chain)
- WDR70 (WD repeat domain 70)
- TULP3 (TUB like protein 3)
- ZFP82 (ZFP82 zinc finger protein)
- RPL7A (ribosomal protein L7a)
- TMEM35A (transmembrane protein 35A)
- LRP12 (LDL receptor related protein 12)
- ALDH4A1 (aldehyde dehydrogenase 4 family member A1)
- NSUN7 (NOP2/Sun RNA methyltransferase family member 7)
- BIRC2 (baculoviral IAP repeat containing 2)
- CFAP20 (cilia and flagella associated protein 20)
- FJX1 (four-jointed box kinase 1)
- PSMB4 (proteasome 20S subunit beta 4)
- SPTSSB (serine palmitoyltransferase small subunit B)
- LANCL1 (LanC like glutathione S-transferase 1)
- IQSEC1 (IQ motif and Sec7 domain ArfGEF 1)
- TRABD2B (TraB domain containing 2B)
- SLC35A3 (solute carrier family 35 member A3)
- MDFI (MyoD family inhibitor)
- CHP2 (calcineurin like EF-hand protein 2)
- PALS2 (protein associated with LIN7 2, MAGUK p55 family member)
- TSPEAR (thrombospondin type laminin G domain and EAR repeats)
- ALG13 (ALG13 UDP-N-acetylglucosaminyltransferase subunit)
- DNAJA3 (DnaJ heat shock protein family (Hsp40) member A3)
- MRGBP (MRG domain binding protein)
- CTSZ (cathepsin Z)
